BRD-K98005735
Homo sapiens, Harmonizome dataset LINCS L1000 CMAP Chemical Perturbation Consensus Signatures

Set type: small molecule perturbation
Association: gene-small molecule associations by differential expression of gene following small molecule perturbation
Measurement: gene expression by L1000 assay

Increased expression (212):
PRSS8 CRYAB GNB1 KDELR2 CEBPB HAS1 KIT COL4A1 ARCN1 MYL12A KLF2 PLPBP NSD3 UAP1 LTA4H TMED7 TMEM248 WDR1 RAP2A INTS6 TNFAIP3 P4HA1 ZPR1 EIF2AK3 EIF3I
CA14 RRN3 PLEK2 EIF4H CCNB1IP1 ZNF253 SOD2 PAPOLA ODC1 TGDS BPI FERMT2 SNX3 HES1 ITM2B PLOD2 PDIA4 STXBP1 HDAC2 IFI30 KLF9 KPNA4 RSL1D1 GALNT1 MYL12B
CAMP SCRG1 ANKRD12 ADCY8 CRLF1 S100P TMEM45A ACTR3 NTAN1 DEFA4 KCMF1 UGGT2 CEP104 FBXL2 BPGM ALOX5AP CEACAM8 LMBRD1 TXNRD1 GPR135 SH3BGR TENT5A ACSM5 MMP8 KCTD5
MXRA8 YME1L1 NFIL3 SC5D ZNF250 COXFA4L2 C3AR1 TAGLN NINJ2 UBL3 INTS3 PEX19 CLDN4 ANXA6 NID2 CDA OSTF1 NEK11 TBC1D1 RHOB NPC2 UCP3 MTARC1 SLC9D1 POLR2C
PAPPA2 CHMP3 RSU1 WAC METRN PARP8 IPO5 MTCH1 TAC3 SZRD1 RRAGD LTF STX12 CHFR PCSK2 TIAL1 CGGBP1 MANF SORT1 SSUH2 PICALM RIPK2 ADAMTS2 MYL10 ZNF175
KDELR3 CYP3A4 RTN3 NCKAP1 UTP20 S100A14 CDKN2D SPP1 LYPD3 SF3B4 SLC35A3 RAB1B SH3GL2 AP3S1 DNAJC1 CYBB AGPAT1 KLF3 VAPA TP53BP2 ACBD3 CSRP1 SENP6 AHCTF1 WDR19
CPE SMAD7 ELL2 BCL11B DLEU1 FXYD6 STRAP DDHD2 TNFAIP6 CNN3 ITGAV CDR2 FYN RLIG1 HAMP ADGRL4 CDYL ITGBL1 CKAP4 CPD MLXIPL CHI3L2 AGO3 OLFML2A APBB1IP
MTMR12 TBC1D4 ARF1 ZNF202 ZNF43 HTR6 ABITRAM KDM5B GLO1 TMBIM1 CDC27 NFKBIA SGCB RALBP1 CCT7 RPL22 HSP90B1 CNN1 FPR1 AGAP1 COTL1 MMP9 FBXO42 ZNF197 UBE2D3
PLOD1 SORBS2 MAPRE1 PALLD PBRM1 PIK3C3 HEBP2 FURIN RELA BAG4 MYO6 EXD2

Decreased expression (292):
ZBTB24, FDXR, MBD1, NBR2, TNFRSF8, TMEM143, ETV5, NUP93, PRR15L, DAPP1, HESX1, HOXD1, RBPJL, FBXW4P1, POU2F1, PIWIL2, CNOT6, ANXA9, NUP214, DUS2, NFYC, RPL10, TRIM32, CYBC1, BDNF,
ACVRL1, LY6E, POLR1B, CST5, PLSCR2, MAP3K12, BCL9, PODNL1, DPPA4, SLC6A2, LIMK2, NDNF, ATG3, RAPGEF3, DEPDC5, FAM174B, REEP4, SHC3, PTGER1, FHIP2B, CHMP6, LYZL6, PCSK5, MAT2A, OR2C1,
PRPH2, FBXW12, SEZ6L2, MTUS1, RAB15, ZNF221, DNMT3L, HOXC6, ZMAT3, WWC1, PGS1, OR1E1, ADPGK, ZNF839, PCBD1, SLC34A2, TRIM14, RAE1, ZNF816, ZNF268, VPS72, TERF1, SLC35F6, ALPI, MTCL2,
DPEP3, PIGZ, ARHGEF3, MEGF6, IL15, MECP2, EXT1, OR51E2, ABCA3, RAB21, CYP2U1, LSM6, ZSCAN2, CHTOP, PRPF3, GOLGA1, GRM4, NOD2, DGKA, TNK2, ERAP2, KCNA1, SERPINA5, LACTB2, PIK3C2B,
FGF20, CCNJL, PKD1L1-AS1, ZNF629, DRAM1, TRAPPC13, PSG1, R3HCC1L, AMH, HAUS7, STRADA, KRTAP2-4, MFSD11, HAUS2, NOL8, SMPD2, POLR3G, USP4, EPO, TMEM53, ZNF701, POLR3C, CFAP46, NR2F2, HS2ST1,
PSPN, ETV1, NPAS2, THAP7, NRIP2, CETN3, FFAR2, PDHA2, TCP11, PLEKHS1, LGALS14, CPLANE2, HOXB1, TSSK2, CCNA1, ZBTB44, FGF4, RBM5, ZNF205-AS1, TFCP2L1, OSGEP, ARID1A, ZFAND6, YTHDC2, SCNN1A,
SLC16A8, XRCC2, GGTLC1, NANOG, HTR3A, CHST5, NEK3, MME, PNPO, SSTR1, DGCR6L, ATP6V0B, ZNF160, BMS1, ATXN1, ZMYND8, LARP4B, KIR2DL4, PMCH, TJP3, ALPK1, ASIC2, WWC3, TAOK1, ZNF611,
R3HCC1, FAM66D, BAG1, MRPS11, MYDGF, GPC5, WDR73, FAT2, SIGLEC1, BRD7, LDB1, ETV4, NDUFAF3, IL12A, TP53I3, ST8SIA4, OR11A1, PHIP, CYLC2, GNPTAB, HOXC4, DHX58, NCALD, UBA7, NHERF4,
SMARCC2, TRAM2, PRND, MUC16, TMEM94, ZNF8, OXLD1, GPR161, FRK, COQ4, PRPS1L1, DCAF7, GRM7, ARFGEF1, GABRE, TFAP2C, RANBP17, EOGT, ZNF212, QPCTL, ZNF79, TREX2, RHO, ATP8B1, SLCO3A1,
RBM8A, SMARCC1, GTF2E1, HELZ, ZNF562, ZNF721, ABL2, PHLDA3, GTPBP3, RUNX1T1, PGAP4, BTBD18, IGSF9B, STK10, CDC42EP4, TUBB4A, ZSCAN9, KCNJ1, RPUSD2, MPZ, PTGER3, GDF3, SLC68A1, CRYBB2P1, SLC6A11,
HELLS, TMEM177, CARD10, ZNF587, OR2F1, OBP2A, IGF2BP3, GDF10, TEC, VIPR1, KRT85, PTPN9, UTF1, IL20RA, STXBP5L, MYO7B, GSTT2, BNC2, TEX264, HSPBAP1, TFCP2, PKLR, NECTIN1, HSD3B1, DSC1,
COMMD4, GABRA2, PLXNB3, POGLUT1, PTGS2, STX6, APOBR, RLN1, ADAM11, MICAL1, FN3KRP, NDUFB2-AS1, B3GAT1, PPCDC, FCHO1, CYP17A1, ZPBP
